CPC018 NPC 24H-BRD-K31491153-10.0
Homo sapiens, Enrichr library LINCS L1000 Chem Pert

Set type: genes differentially expressed after treatment with a drug or compound
Resource: https://clue.io/

Up-regulated or higher (153):
SLC66A2, RPA1, APEH, BLNK, WNT7A, APOB, BEND5, PPP2R3B, GSK3A, ANK2, WIPF2, NXT1, TENT4A, CHD3, NFX1, CIB2, DCP1A, CH25H, ZNHIT3, CREB3L1, CANT1, FUT9, CEP104, EP300, COQ8A,
NPEPL1, PAN2, OGFRL1, VAT1, COPS7A, GCAT, IFNA2, RREB1, ATG3, CCR3, AAGAB, ADAM20, MRPS16, CD40, CDC14A, CD81, ARPC2, CCL5, NIT1, KIF5C, CEACAM1, DNAJA2, EHMT1, GAPDH, ARRB2,
FAM234B, ABHD5, CASKIN2, CD4, NR0B2, GOSR1, ASMT, CAND1, C6orf62, MCOLN1, RENBP, TP53, RAB3GAP2, P2RY14, RGS5, GINS2, KIAA0485, MFSD1, PPP1R7, ZNF274, ARID1A, BMP8A, MTF2, CACNB2, CAND2,
ERBIN, TSKU, MBD1, CD47, CHCHD7, ARID4B, DCT, CCDC25, GFAP, BRAP, CALM1, DHX29, AKAP8, NR0B1, BTF3, PPAN, XBP1, SMAD3, CGGBP1, ANPEP, BBS10, BLOC1S1, CD33, RBM6, CGREF1,
DCTD, ARPC4, ANKRD12, PPARD, CPS1-IT1, NPC1, ATXN7L1, DSP, NOL3, RASGRF1, S100A13, APOOL, GNA11, CREBZF, DCUN1D4, BUB1, HTT, BBIP1, ATP5PO, ASMTL, CRTC3, RRP12, HERPUD1, CLPP, SYK,
DOCK9, CEP97, ELK4, ZNF287, DKK3, HESX1, CD6, BTN3A3, WSB2, SOX11, ASAH1, EPHA7, ERAP1, DBH, CASP10, ATF4, REEP4, EDA2R, BACE1, CXCR1, ITGA2B, RXYLT1, CLN3, CACNB1, HYOU1,
CTRB2, CRY2, PROS1

Down-regulated or lower (79):
- DTNB (dystrobrevin beta)
- NPAS2 (neuronal PAS domain protein 2)
- PLEKHH3 (pleckstrin homology, MyTH4 and FERM domain containing H3)
- PTPRJ (protein tyrosine phosphatase receptor type J)
- CDKN1A (cyclin dependent kinase inhibitor 1A)
- KCNA2 (potassium voltage-gated channel subfamily A member 2)
- INO80B (INO80 complex subunit B)
- ADAM23 (ADAM metallopeptidase domain 23)
- OSBPL7 (oxysterol binding protein like 7)
- TAF7L (TATA-box binding protein associated factor 7 like)
- PID1 (phosphotyrosine interaction domain containing 1)
- KIAA0319L (KIAA0319 like)
- DBP (D-box binding PAR bZIP transcription factor)
- ABI2 (abl interactor 2)
- LRP2 (LDL receptor related protein 2)
- BECN1 (beclin 1)
- KLF2 (KLF transcription factor 2)
- HAX1 (HCLS1 associated protein X-1)
- ECPAS (Ecm29 proteasome adaptor and scaffold)
- GMFB (glia maturation factor beta)
- FGA (fibrinogen alpha chain)
- ZNF821 (zinc finger protein 821)
- KIAA0894
- PPWD1 (peptidylprolyl isomerase domain and WD repeat containing 1)
- CDH3 (cadherin 3)
- IL12A (interleukin 12A)
- RADX (RPA1 related single stranded DNA binding protein, X-linked)
- BDH2 (3-hydroxybutyrate dehydrogenase 2)
- C1orf56 (chromosome 1 open reading frame 56)
- KIF18B (kinesin family member 18B)
- SLC19A4P (solute carrier family 19 member 4, pseudogene)
- COX7B (cytochrome c oxidase subunit 7B)
- LRTM1 (leucine rich repeat transmembrane protein 1)
- HSPG2 (heparan sulfate proteoglycan 2)
- ANKRA2 (ankyrin repeat family A member 2)
- COX7A2 (cytochrome c oxidase subunit 7A2)
- LHX2 (LIM homeobox 2)
- ECHDC2 (enoyl-CoA hydratase domain containing 2)
- PPP2R5D (protein phosphatase 2 regulatory subunit B'delta)
- PTGES (prostaglandin E synthase)
- APRT (adenine phosphoribosyltransferase)
- ATXN1 (ataxin 1)
- HNRNPL (heterogeneous nuclear ribonucleoprotein L)
- CYP1A1 (cytochrome P450 family 1 subfamily A member 1)
- PSMB5 (proteasome 20S subunit beta 5)
- APLNR (apelin receptor)
- VCL (vinculin)
- ATP6V0A2 (ATPase H+ transporting V0 subunit a2)
- ANGEL2 (angel homolog 2)
- SMYD3 (SET and MYND domain containing 3)
- NALF2 (NALCN channel auxiliary factor 2)
- CALY (calcyon neuron specific vesicular protein)
- FRMPD4 (FERM and PDZ domain containing 4)
- CD27 (CD27 molecule)
- EPAS1 (endothelial PAS domain protein 1)
- DKFZP434A062 (uncharacterized LOC26102)
- NQO1 (NAD(P)H quinone dehydrogenase 1)
- ZCCHC24 (zinc finger CCHC-type containing 24)
- FOXM1 (forkhead box M1)
- CTRL (chymotrypsin like)
- ABCE1 (ATP binding cassette subfamily E member 1)
- PSG3 (pregnancy specific beta-1-glycoprotein 3)
- CD84 (CD84 molecule)
- KLF15 (KLF transcription factor 15)
- KCND3 (potassium voltage-gated channel subfamily D member 3)
- SYTL2 (synaptotagmin like 2)
- KIAA0509
- AHSP (alpha hemoglobin stabilizing protein)
- ID4 (inhibitor of DNA binding 4)
- GGCX (gamma-glutamyl carboxylase)
- PTPRC (protein tyrosine phosphatase receptor type C)
- PRKCD (protein kinase C delta)
- MYCBP2 (MYC binding protein 2)
- ENSA (endosulfine alpha)
- ACSL3 (acyl-CoA synthetase long chain family member 3)
- MLEC (malectin)
- CYBB (cytochrome b-245 beta chain)
- ACBD3 (acyl-CoA binding domain containing 3)
- KNG1 (kininogen 1)
